clidinium bromide-3476
Homo sapiens, Harmonizome dataset CMAP Signatures of Differentially Expressed Genes for Small Molecules

Set type: small molecule perturbation
Association: gene-small molecule associations by differential expression of gene following small molecule perturbation
Measurement: gene expression by microarray

Increased expression (98):
A4GALT, ARHGDIB, ARL4C, ATP2B2, BRCA1, CA5B, CBX8, CCDC186, CD1E, CFLAR, CLDN15, CLN8, CTSE, DNAJC3, DOK4, DVL2, EMID1, ENTPD1, ENTPD4, ERCC2, ERCC4, FKBP8, FOXN3, FPGS, H1-3,
HFE, HTR1F, IFIT5, IFNAR1, IGHA1, IRF2BP1, ITGB3, KAZN, KLHL24, KPNA5, LAMB1, LPP, MAP4, MARK4, MCF2L, MED16, MED18, MEFV, MTA2, MTERF4, MTRF1L, MYL10, MYOC, NECTIN3, NFKBIL1,
NKX3-2, NME5, NMT1, OSGIN1, PCDHGB5, PITX1, PLLP, PMCHL1, PODXL2, POFUT1, PRKAR1B, PSMB2, PTPRS, PVR, RASSF1, RER1, RGS12, RHBG, RIN2, RTEL1, RUFY3, S100A7, SEC63, SLC24A3, SLC44A1,
SMAD3, SMARCA4, SMC1A, SOAT2, SPTAN1, SPTBN1, SYN3, TAF1, TAPBP, TGFB2, TLK1, TSC22D2, TTC9, USB1, USP36, XRCC2, ZHX3, ZMIZ2, ZNF329, ZNF34, ZNF609, ZNF862, ZZEF1

Decreased expression (94):
- SIRT6 (sirtuin 6)
- OSMR (oncostatin M receptor)
- VCPIP1 (valosin containing protein interacting protein 1)
- KCNN4 (potassium calcium-activated channel subfamily N member 4)
- RNF126P1 (ring finger protein 126 pseudogene 1)
- DDX6 (DEAD-box helicase 6)
- SLC25A23 (solute carrier family 25 member 23)
- CHAC1 (ChaC glutathione specific gamma-glutamylcyclotransferase 1)
- SMG9 (SMG9 nonsense mediated mRNA decay factor)
- PRSS16 (serine protease 16)
- PLA2G3 (phospholipase A2 group III)
- LOC730101 (uncharacterized LOC730101)
- GRB7 (growth factor receptor bound protein 7)
- VASH2 (vasohibin 2)
- ZNF211 (zinc finger protein 211)
- RHPN1-AS1 (RHPN1 antisense RNA 1)
- B4GALT2 (beta-1,4-galactosyltransferase 2)
- FMOD (fibromodulin)
- SLC22A14 (solute carrier family 22 member 14)
- CNGB3 (cyclic nucleotide gated channel subunit beta 3)
- TMC5 (transmembrane channel like 5)
- RGP1 (RGP1 partner of RAB6A GEF complex)
- FAR2 (fatty acyl-CoA reductase 2)
- PPOX (protoporphyrinogen oxidase)
- LIN7B (lin-7 cell polarity scaffold B)
- PADI2 (peptidyl arginine deiminase 2)
- CGREF1 (cell growth regulator with EF-hand domain 1)
- MAMLD1 (mastermind like domain containing 1)
- LPAR4 (lysophosphatidic acid receptor 4)
- SEMA4A (semaphorin 4A)
- FBRS (fibrosin)
- TUBA3C (tubulin alpha 3c)
- SPATA2L (spermatogenesis associated 2 like)
- ATF3 (activating transcription factor 3)
- FAM131A (family with sequence similarity 131 member A)
- CRYBG3 (crystallin beta-gamma domain containing 3)
- HSPA1L (heat shock protein family A (Hsp70) member 1 like)
- TRAPPC11 (trafficking protein particle complex subunit 11)
- ADM (adrenomedullin)
- LYPLA2P1 (LYPLA2 pseudogene 1)
- THBS3 (thrombospondin 3)
- GPATCH3 (G-patch domain containing 3)
- TRAIP (TRAF interacting protein)
- RWDD3 (RWD domain containing 3)
- ITPKB (inositol-trisphosphate 3-kinase B)
- ITPKC (inositol-trisphosphate 3-kinase C)
- KLC2 (kinesin light chain 2)
- ZNF250 (zinc finger protein 250)
- TMA16 (translation machinery associated 16 homolog)
- C14orf93 (chromosome 14 open reading frame 93)
- PLCB3 (phospholipase C beta 3)
- CDK3 (cyclin dependent kinase 3)
- DSCAM (DS cell adhesion molecule)
- CUL9 (cullin 9)
- WDCP (WD repeat and coiled coil containing)
- MAPKBP1 (mitogen-activated protein kinase binding protein 1)
- APBB3 (amyloid beta precursor protein binding family B member 3)
- CAMTA2 (calmodulin binding transcription activator 2)
- ATAD5 (ATPase family AAA domain containing 5)
- ASPHD1 (aspartate beta-hydroxylase domain containing 1)
- PLEKHA6 (pleckstrin homology domain containing A6)
- NPIPB15 (nuclear pore complex interacting protein family member B15)
- CIC (capicua transcriptional repressor)
- NEK11 (NIMA related kinase 11)
- GNG4 (G protein subunit gamma 4)
- PPT2 (palmitoyl-protein thioesterase 2)
- CFD (complement factor D)
- H2BC11 (H2B clustered histone 11)
- PITPNM1 (phosphatidylinositol transfer protein membrane associated 1)
- TUT1 (terminal uridylyl transferase 1, U6 snRNA-specific)
- ZDHHC11 (zDHHC palmitoyltransferase 11)
- DOC2A (double C2 domain alpha)
- SLC16A10 (solute carrier family 16 member 10)
- H3C2 (H3 clustered histone 2)
- SAYSD1 (SAYSVFN motif domain containing 1)
- RIBC2 (RIB43A domain with coiled-coils 2)
- ZNF480 (zinc finger protein 480)
- SND1-IT1 (SND1 intronic transcript 1)
- R3HCC1L (R3H domain and coiled-coil containing 1 like)
- BBS1 (Bardet-Biedl syndrome 1)
- LYRM9 (LYR motif containing 9)
- ACTR3B (actin related protein 3B)
- KIAA0319L (KIAA0319 like)
- IPO8 (importin 8)
- ABHD14A (abhydrolase domain containing 14A)
- CCDC69 (coiled-coil domain containing 69)
- THOP1 (thimet oligopeptidase 1)
- NIPAL2 (NIPA like domain containing 2)
- RHOG (ras homolog family member G)
- FAM86C1P (family with sequence similarity 86 member C1, pseudogene)
- NT5E (5'-nucleotidase ecto)
- ZNF227 (zinc finger protein 227)
- LZTS3 (leucine zipper tumor suppressor family member 3)
- TFB1M (transcription factor B1, mitochondrial)
